Organism: Homo sapiens
Source: ChEA3 benchmark signatures
Content: genes that go up after a single transcription factor is knocked out, knocked down or overexpressed (GEO study)

Genes (325):
ABCA8, ABHD4, ACVR1, ADD3, ADGRL2, ADM, AHNAK2, AMBN, ANGPT1, ANKRD13C-DT, ANO10, ANXA4, APH1B, AQP1, ARHGAP29, ARHGAP44, ARMCX1, ARSJ, ATP2B1, ATP2B4, BACH2, BBOF1, BBOX1, BEND5, BGN,
BMP5, C1R, CA12, CALD1, CALHM2, CAPN1, CCNG2, CCPG1, CDC42EP3, CDH2, CHAC1, CHST2, CLIP3, CLU, COL11A1, COL15A1, COL1A1, COL1A2, COL3A1, COL4A1, COL5A1, COL5A2, COL6A2, COL6A3, COLEC12,
CORO2B, CRABP1, CRABP2, CREB3L1, CRELD1, CRYAB, CRYBG1, CTH, CTSF, CTSO, CUL7, CXCL12, CXCL14, CYP1B1, DAAM2, DAB2, DACT1, DCLK1, DDIT4, DKK1, DNAH7, DNAJC15, DPYD, DSP, DZIP3,
EDNRA, EHD3, EMCN, EMP1, ENC1, EPS8, ETHE1, EYA1, FAM110B, FAM114A1, FAP, FAR2, FBN1, FGL2, FILIP1L, FLCN, FLRT1, FOXC1, FOXO1, FRMD4A, FZD7, GAP43, GAS2, GAS7, GDF15,
GEM, GNAI1, GPNMB, GSDME, GSTT1, GUCY1A2, H2BC21, HDAC5, HEBP2, HEY1, HMGCL, HS1BP3, HTRA1, IFI44L, IFIT1, IGFBP2, IGFBP3, IGFBP5, IGFBP6, IGFBP7, IL10RB, IL33, IL7R, INHBE, IRF9,
ITGA4, ITGA6, ITPR1, ITPRID2, JUP, KANSL1L, KCNMB4, KDELR3, KIFAP3, KLF3-AS1, KLHL24, LAMA5, LAMC1, LARP6, LGALS3, LGR4, LIMCH1, LIPA, LMCD1, LOX, LRP10, LRRC17, LRRC49, LTBP1, LXN,
MAGED2, MANBA, MAP3K7CL, MARCKS, MCTP1, MEF2C, MEIS2, MFAP4, MGP, MICAL1, MME, MSRB2, MTUS1, MVP, MXD4, MXI1, MYLIP, MYLK, MYOF, NBL1, NBR1, NEFL, NEFM, NES, NID1,
NID2, NLRP1, NOTCH2NLA, NR3C1, NREP, NT5E, NUAK1, NUPR1, OLFML2A, OPTN, ORAI3, P4HA2, PALLD, PAMR1, PCK2, PCTP, PDGFRA, PDGFRB, PDGFRL, PDLIM1, PDLIM2, PDZD2, PDZRN3, PEG10, PHLDA1,
PIGV, PITX2, PKNOX2, PLAC1, PLAT, PLAU, PLCB4, PLD1, PLK2, PLSCR4, PMP22, PNRC1, POLD4, POSTN, PPFIBP1, PPP1R26, PPP1R3C, PPP1R9A, PRPH, PRSS23, PSD3, PTGFR, PTGS2, PTPRO, PTX3,
QPRT, RAI14, RBMS3, RFTN1, RGS16, RGS20, RGS4, RHOBTB1, RHOC, RIN2, RNASE4, RPS6KA2, RPS6KA5, S100A10, S100A4, SASH1, SAT1, SCPEP1, SDC2, SEC24D, SELENBP1, SEMA3A, SERPINE1, SERPINF1, SH3BP5,
SIGLEC15, SLAMF1, SLC12A8, SLC14A1, SLC17A5, SLC5A3, SMAD3, SNAI2, SNED1, SOBP, SORL1, SOSTDC1, SOX9, SPARCL1, SPATA20, SPATA6, SPATA7, SPOCK1, SPP1, SPRY1, SPRY2, SREBF1, SRPX, SSBP2, STC1,
STK17B, STON1, STXBP1, SUPT3H, SYNE3, SYT11, TACC2, TCF7L2, TDO2, TENM3, TFAP2B, TFPI, TGFB1I1, TGFBI, TGFBR3, THSD7A, TIMP4, TLE1, TLE4, TM7SF2, TMEM100, TMEM187, TMEM45A, TNFSF15, TP53I3,
TPCN1, TRAF3IP2, TRAM2, TRIB3, TRIL, TRO, TRPS1, TSC22D1, TSPAN5, TYRP1, UBE2H, UNC5C, VCAM1, VCAN, VLDLR, WBP1L, WIPI1, WWTR1, ZBTB38, ZC2HC1A, ZCCHC24, ZFHX4, ZIC1, ZNF423, ZNF804A

Experiment: FLI1 KD HUMAN GSE27524 CREEDSID GENE 1607 UP
